# CB-36-QH71_10uM

Organism: Homo sapiens
Source: Harmonizome dataset NIBR DRUG-seq U2OS MoA Box Gene Expression Profiles
Set type: drug perturbation
Association: gene-drug perturbation associations by differential expression of gene following drug perturbation
Measurement: gene expression by RNA-seq

Dose=10uM, 2-[5-[(E)-4-(diethylamino)-4-oxobut-2-en-2-yl]-2-phenoxyphenoxy]acetic acid (Novartis, 10500172)

Increased expression (15):
PDIA4 FKBP1A RPS16 SERP1 ATP5MC1 CSNK2B VAPA APRT PRAF2 TPI1 NDUFA13 ATOX1 SNRPD2 NT5DC2 NDUFA11

Decreased expression (22):
C19orf73, DHX57, PEX13, GTPBP1, KRIT1, MRPL43, MAPK8, PCGF3, MCM7, PWP2, FRY, ZSWIM7, GSTK1, FGF23, SIPA1L1, TMEM263, PEBP1, SMAP1, CDC42BPA, COMT, DESI2, NOP53

Link: https://pubchem.ncbi.nlm.nih.gov/compound/10500172
